Set: CB-12-BV05_10uM
Species: Homo sapiens
Database: Harmonizome dataset NIBR DRUG-seq U2OS MoA Box Gene Expression Profiles
Description: Dose=10uM (Novartis)
Set type: drug perturbation
Association: gene-drug perturbation associations by differential expression of gene following drug perturbation
Measurement: gene expression by RNA-seq

Increased expression (5):
RPS16, CCT7, RPS14, PSMC5, RPL37A

Decreased expression (1):
- MAGED1 (MAGE family member D1)
